Organism: Homo sapiens
Source: Enrichr library Diabetes Perturbations GEO 2022
Set type: genes differentially expressed in disease samples or models against controls
Resource: https://appyters.maayanlab.cloud/#/Gene_Expression_T2D_Signatures

Up-regulated or higher (152):
TCERG1L MMP27 ACTA2 STPG2 TRPV6 SKOR1 ADGRB2 CNIH3 VAT1L KY INA INSC RBPJL NTS BDNF SLURP1 CXCL5 POPDC3 FGF5 HS3ST2 AREG GDF2 VGLL1 LAMA1 SLC38A5
MEGF10 PAK3 CYP26A1 TACSTD2 GATA4 MSTN FSCN2 RBFOX1 C6 GAL3ST2 TMEM215 ZBTB8B CYP26C1 SYCE1 ADCY8 STK31 RGR SYT4 SPOCK3 EPHA3 FCGBP FGF23 SPAG11A HOXD11 MST1
FREM2 GPC5 DGKI SNTG1 CNGB3 TRIM10 HAS1 MAL CRHR2 ACTA1 TFAP2B FATE1 SSTR4 NXF3 KLHDC8A PTPRZ1 CRACR2A PLCH2 AFF2 UGT1A8 RNF222 RPS12 GAL COL9A2 PCP2
TNFRSF11B AKAIN1 SLC1A6 DPYSL4 GPR50 LIPF PKP1 ERMN FBXO41 SULT4A1 IL23R SLC4A9 SOX8 SLC5A12 EREG MYOCD CALCB XKR4 MS4A2 KEL GABRA4 TMEM132E PTX4 TEX11 PRAMEF12
TMEM52B IGFBP2 POU3F2 ADAMTS20 PTPRQ SORCS1 GPRC5A AQP5 AARD SOX1 MYH1 KLHL30 PABPN1L CCR8 LTK BMP15 GALR2 UGT1A1 KLRC3 TRDN HEPHL1 PNMA2 GLP2R TREML1 STBD1
EN1 TACR2 MYBPH DNAJC6 GABRB3 NXF2 GJB3 CADPS IL4 CABP2 ASPHD1 NKAIN2 NETO1 KCNG3 GNRHR SACK1B NTSR1 IRX1 MYBPC2 SMCO3 MS4A10 SEZ6L GALNT13 OCM SFTPB
CLDN11 HDX

Gene set: GSE129369 adSMRT- - Mm Adipose
Study: GSE129369
